Set: atopic dermatitis DOID-3310 human GSE26952 sample 981
Species: Homo sapiens
Database: Enrichr library Disease Perturbations from GEO
Study: GSE26952
Set type: genes differentially expressed in disease samples or models against controls
Resource: http://www.ncbi.nlm.nih.gov/geo/

Up-regulated or higher (281):
ZYX, MAOB, FRG1, COTL1, KRT6C, EMC3, DEFB103B, MGST3, TFAP2A, CTSC, ANGPTL2, VIM, VAMP4, PLCB4, TPPP3, PROX1, FAM13A, KLF11, MYL12A, HSPA12A, HAPLN3, CAPN2, ADORA2B, MAP6, SERPINB6,
SEC61A1, FABP5, NUCB2, CD14, KRT81, CSTB, CCN2, H2BC12, BNIP3, NDUFA7, QPCT, CST3, CA2, C1QB, ADIRF, BCL3, PTS, KLF9, CD9, MVP, ITGA1, MFAP3L, PSMB10, TGM3, LTF,
C19orf53, PSMA6, SACK1F, SARNP, MOXD1, KRT6A, YWHAH, DCT, EMP3, P2RX1, PALLD, PTGES, RPF2, IRX4, LSM3, FKBP5, CNTNAP3, MAP7D1, RIDA, AKR1B10, MRPL12, NELL2, MFSD12, VAMP5, GSTA4,
EVA1C, PI3, LIMA1, OTOG, NAPRT, LYZ, STX8, INA, POLE4, GALNT6, TYRP1, PPIC, PREX2, ACTN1, RBP4, HACD2, KRT6B, CARD10, MRPS6, ARID5B, CD1B, CROT, FOSL1, NLRP2, TNS4,
PGF, CALML5, RAB31, HAS3, FLOT2, RAB38, AFAP1L2, KRT5, VSNL1, TICAM1, KRT16, TXN, LSM5, RCAN1, IFI27L2, HLA-DRB5, DSG3, S100A6, AVEN, PID1, FAT1, SLCO4A1, UBA52, CKMT1B, ENO1,
NCOA7, CFAP251, CACNA1I, EIF4EBP1, SERPINB3, PPP4R1, TXNDC17, CRLF1, IFITM1, BIK, ADAM19, ASPN, SORD, VKORC1, RSPH6A, GPR19, AAK1, IFI27, ATP5PF, CAPZA1, SRD5A1, SPRR1A, SESTD1, ZNF706, PTRH2,
ATP6V1D, TNFAIP2, NDUFB1, CCDC116, CCL27, NAMPT, SULF2, NOX4, BDH2, S100A12, COXFA4, UQCRQ, RNF19A, LCE3D, IFI6, TPBG, H1-2, FOXP1, HS3ST3A1, KRT17, KCNK6, ALG5, MT1G, S100A7, NOD2,
ZUP1, SDF2, CLCA4, DPP4, CAPG, TYMP, RASGRP1, TM4SF20, CCL17, MLANA, MMP12, ABCG1, EDN2, ALDH3A1, FCGR1A, IGFBP7, DIMT1, ANO1, SERPINB13, TRIM22, PROM1, CRIP1, NKD2, IFI16, PMEL,
DBI, SERPINB4, DAPK3, NHERF1, SLC2A1, LURAP1L, BLOC1S2, GJA9, IRF9, CCDC88C, TNF, SNRK, C10orf95, LY6D, MT1M, SPATC1L, TUFT1, SLC1A5, FAM89A, SPRR2D, SPRR2A, TNFRSF12A, AQP3, SLIRP, OTUD7B,
LDHB, APCDD1, SFRP1, TRIM16, TYR, MNT, GJB2, VDAC2, EDN1, CTLA4, CXCR4, IL20, ADM, S100A2, PAMR1, RAB18, PRSS3, NOP10, S100A9, RGMA, SKAP1, TAS2R45, TNFRSF21, MMP3, RPL26L1,
ACP5, BACE2, PRSS2, SCRN1, AREG, DPYSL3, MT2A, DNASE1L3, DYNLT3, IRX2, TIMP1, PSMC1, COX7B, IRS1, ANXA5, OCIAD2, SPRR1B, FAM194C, MAP3K14, CHI3L2, PDXK, ENTPD2, F12, ODC1, CYP1B1,
IGFBP3, S100A8, CFAP45, ADRA2C, PHF14, S100A7A

Down-regulated or lower (319):
HSPH1 FAM53C ID3 PDK4 PMAIP1 ZNF559 FAM167A SF1 PRKCB TBL1XR1 TECR FOS EEF1AKMT3 MYEOV RGS1 SH3KBP1 SEMA4A CPA4 TBC1D4 CST6 LRIG3 TNK2 ZNF605 SIPA1L1 CD207
CYBRD1 HES4 FASN SPINK5 NR3C1 F2R HGF SERPINB2 CYP4F22 RAB3IP HSPA1B ACER1 CYCS PRMT2 SLC35F2 SCEL IDI1 NCAPD2 MEGF6 BTC GSTM1 LCE1D ALOX5 TBX21 ABCC3
RGS2 SLC35F5 CRYAB MANEAL ZNF331 DNAJB4 LCE1A TUBB4B CRABP2 CDSN SLC38A2 IL2RB LCE2A RBM12 TXNIP LDAF1 RNASE7 BMP2 CFD HSPA1A DGAT2 FLG LCE2B TGFBI HLA-DMA
ANXA9 COXFA4L2 ZNF83 LCE1C HLA-DQA1 ATF5 RBP7 HSPA6 ARL4A GP1BB CD83 LCE2D H2AX CYP2J2 UPK1A BEX4 PTPRZ1 DLX3 HMGCS1 ITGB5 RHOV ABTB2 CHAD CCL22 UBE4B
WNT3 APOE ASGR1 CCND1 DLX5 KRT15 FCGBP ID4 KIFC3 INSIG1 HLA-DRB1 HLA-A IER5 HNRNPH3 TNFAIP3 NFKBIA HPGD U2SURP TRIM4 PON3 KDM5D FAM110A DAAM1 GSTM3 RPS4Y1
ORMDL1 MYH14 CRCT1 MTURN EFNB2 SPTAN1 USH1C HSPA2 NUAK1 ANKRD37 KLK5 ANKRD50 AUTS2 SGSM2 PTER USP54 STX16 ZNF217 SLC38A1 MAP3K8 IL34 FHL1 DHCR7 CTSV LCE1B
HNRNPH1 PEG3 ARRDC4 SP1 IER3 KRT77 TRAF1 HLA-DQB1 RASSF9 AZGP1 HLA-DRB4 KRT10-AS1 FANCC HAUS7 AQP9 HBA2 ZFTRAF1 HLA-DRB3 KHDC4 ARHGEF19 HES1 PPP1R16A IL33 CGNL1 IGFL2
SYBU CLU TM7SF2 CLDN1 SLC49A3 ZNF618 TST DNPEP FOSB ULK2 PLEKHN1 NUDT14 BCAR3 CD1A RNASET2 CYP26B1 ASAP2 GPRIN2 FABP7 ATP5MK CACNA1H RASD1 HAS1 LYPD5 DNAJB1
MOCOS HSPA8 STMN3 CHURC1 MAP3K5 TBCC VAV1 RGCC BMPR2 ARMCX6 INPP5A DDX3Y SPSB3 CLDN23 PTPRF LCE1F SERTAD1 FAM241B FLRT3 ZFC3H1 HCAR2 C1orf21 GATM SNTB1 DUSP5
C1orf74 CA13 MGLL CCRL2 FRMD6 G0S2 PPP1R10 SERPINA12 PLIN2 ELMOD1 IFRD1 BTG1 MEPCE TIPARP CDR2 MT4 H2AC20 MMP9 ZNF573 DUSP2 RAB3GAP2 NCS1 LCE4A DDIT4 BLMH
DHCR24 BEST2 ARG1 HMOX1 ETV6 INTS6 CBR3 COL5A3 SERPINB7 SLC35G1 RBM14 VIPR1 HBA1 SLC47A2 IFNLR1 FNBP1 ID2 SRGAP2 PAIP2B TMEM164 DEFB1 CDH12 SLC37A2 GALNT11 BRD2
LCE2C ALKBH5 MXRA7 GPLD1 FLRT2 TSC22D2 TCHH ATP2C2 LY6G6C HOXC13 IL20RA IRF1 LORICRIN DAZ4 CDH2 CAMSAP3 CRELD1 HSPB8 VSIG10L PRMT9 BOC H2BC21 KRTAP3-2 TRIB3 EIF4A2
CITED2 ALDH5A1 F3 ALDH2 CHAC1 ASPRV1 NFKBIZ CPVL ELL3 FICD RHOBTB3 RETREG1 ZSCAN18 ARMCX1 ZFAND2A EIF1AY BTG2 ANKRD35 CCNL2
